# NANOG OE MOUSE GSE48370 CREEDSID GENE 2980 DOWN

Organism: Mus musculus (genes given as human orthologs)
Source: ChEA3 benchmark signatures
Content: genes that go down after a single transcription factor is knocked out, knocked down or overexpressed (GEO study)

Genes (313):
ARHGDIG, FASN, HSPA1A, NEK5, KIF6, ALAS2, DRC1, AGR3, NRG4, MFSD6L, TSPAN1, MMD, ACTB, CLDN7, SCN5A, FAM107A, NCAN, MCM6, GYS2, CAPSL, SLA, TIMP3, PRKAR2B, ZMYND10, CIBAR2,
ASPNAT, TSPAN4, PRIM2, CYP1A1, HSPA5, ARMCX6, SCGB1A1, MYL4, MYBPC3, AOC1, ADH7, GDF10, WFDC2, UMODL1, MYH11, PTGFR, TMEM229B, CCN2, CLIC6, PAQR9, RAD51, HRC, FADS3, SMOC1, HTR5A,
CFAP144P1, TNNT2, FABP4, PLA2G5, RSPH4A, RBM14, AK4, SLC25A33, SLC1A5, TIMP4, TCF19, FABP1, BPIFA1, CD3G, MCM5, LYPD2, HELLS, IGHG3, CYTL1, ADGRE5, GATA3, CIMIP2B, FMO3, DRC9, MBOAT2,
LRRC34, EGFL8, FLI1, HSPB9, PCP4, JCHAIN, EXO1, FIGNL1, STK25, GPR65, MYLK4, FNDC5, HDC, SLC24A3, PGLYRP1, SATB1, MYBPHL, MNDA, MCM3, RETNLB, FEN1, CFAP52, FOXJ1, GRP, DDIT4,
WIF1, BBOX1, LMTK1, MYH7, GPD1, SULT1D1P, SDS, FAM47E, CXCL17, MYH6, UNG, SKAP1, ADRB1, F2, CFAP45, SLC36A2, ADIPOQ, CYP2E1, MEIG1, TMEM87A, LRRC23, PLIN1, CCNB1IP1, LTBP2, TRARG1,
FKBP5, CLDN3, NSG2, GTSF1L, SLC15A2, SLC39A4, PER3, CCDC40, MYH3, MYL7, THRSP, ADGRG2, SFRP4, CDHR4, SLCO3A1, HLF, MSH6, CD8B, FGB, TCF7, UHRF1, CFAP100, PON1, DNTT, SLC46A3,
FZD4, GSTA3, NRN1, XBP1, KRT1, ARMC3, DUT, CCDC81, CDT1, TMEM212, FOXF2, UBD, PER1, CD8A, LEP, GLB1L2, SRP19, HSPA1B, SBSPON, BEX2, MARCO, GLRA4, CIART, TAGLN, CDO1,
TEKT4, AQP5, ANKRD1, KCNA5, MORN5, MRAP, RBM45, CFAP263, LCK, STMN4, LCTL, SLC25A19, AHSG, PYGL, PEX5L, MCM2, CYS1, HP, CFAP69, LURAP1L, DYNLRB2, CFD, AMBP, CRELD2, NPPA,
KRT8, MUC5B, SFTPD, MTHFD1L, GFI1, PRCC, ITPRID1, IFIT3, KRT7, TNNC1, CPN2, CPA3, TSC22D3, RAG1, CIMAP1B, MCM10, CLHC1, DDN, TONSL, APOA2, CIDEC, PMVK, LTF, EPHX2, UCP1,
GADD45G, CLSTN3, CHAF1B, CCND2, ELOVL3, COL22A1, CCND1, PER2, AK7, SLC6A13, CEBPD, KRT35, TMEM225, CIMAP3, SEC14L3, EFCAB10, ANGPTL7, FEV, B4GALT4, REG3G, NNAT, LGALSL, KRT10, DNALI1, ALDH1A1,
CCDC78, MYB, ALB, PIGR, PLK5, SFRP2, RPS14, TNNT1, CORO1A, LTB, LAT, MSS51, FAM174B, SLC7A10, UNC93A, TERT, TMEM45B, RBP4, CCDC80, DBP, TUBD1, MELTF, TMC5, APOL6, GPIHBP1,
KRT18, CLCA3P, ANKK1, C1QA, SELENOK, CD3D, SULT1A1, AGR2, ITPKA, DRC12, SMIM22, CILP2, HAMP, CDH26, G0S2, KRT19, LY6G5B, SCGB3A1, EHMT1, MSLN, BPIFB1, UCMA, SPRR2G, PLN, TNNI3,
S100A9, RASL10A, BCAS1, RNF145, CORIN, TENT5C, TAC4, SLC2A5, SSPN, RASL11B, GCHFR, KCNE3, MANF
